Organism: Mus musculus (genes given as human orthologs)
Source: Harmonizome dataset RummaGEO Gene Perturbation Signatures
Set type: gene perturbation
Association: gene-gene perturbation associations by differential expression of genes across RNA-seq samples from NCBI GEO
Measurement: gene expression by RNA-seq

Increased expression (75):
ABHD17C, ADH4, ALAS2, ALDH7A1, ARL6IP1, ATP8B1, BET1, C6, C8B, CAPZA2, CDS2, CMTM6, CMTR1, DDX50, DNAJC3, DPY19L3, E2F2, EDEM1, EIF5, ELOVL3, ENPP3, ERGIC1, ERO1B, ETFBKMT, FAABTP,
GORASP2, HPRT1, JPT2, KYNU, LAP3, MAP7D1, MARS1, MPI, NABP2, NOSTRIN, OMD, PCGF6, PDCD4, PDE9A, PI4K2A, PITX3, PSMA4, RAB32, RNF10, RNF114, SCP2, SEC23B, SERP1, SHC1, SLC15A5,
SLC25A17, SLC30A5, SLC33A1, SLC41A2, SND1, SSR1, SSR3, ST3GAL3, STAT3, SUMO3, TAB2, TARS1, TCAIM, TDO2, TEX2, THAP7, THOC5, TOR1AIP2, TRAM1, TRIP4, TSPAN9, UBA1, UXS1, ZBTB7B, ZNF282

Decreased expression (115):
KIAA0930, BKGD, OSBPL5, ABHD6, EHHADH, RHBDL1, PER3, SLC16A7, SLC39A5, SLC22A5, CRAT, ACAD10, NRG4, FAM89A, CALCOCO1, SNAPC4, ACO2, SPTB, ENDOD1, ITGA2, SLC23A2, GYPC, OSBPL7, ST3GAL6, IFT172,
TXNIP, DHX35, GOLM2, BRINP2, ZFP28, ACAA1, MAP6, CCND1, GYS2, MIGA1, VNN1, CA2, LGALS4, CNST, CYP17A1, VLDLR, CYP4X1, RASSF4, ATP7B, DQX1, PLA2G6, TRIM24, RSPH4A, DRC2, GPAT3,
CASP6, TMEM150C, PEX11A, TUT4, NAGK, PLIN4, MROH2A, CNOT12, SYNGAP1, ANAPC5, AICDA, TOMM5, MLLT3, PITPNM2, HMGCL, IL13RA2, LIPG, NTRK3, TEN1, CSRP3, PCSK5, DECR2, SGPP2, DENND4B, SALL1,
NT5E, CUX2, DIO1, ADGRG2, GGA2, ABHD2, IL17RB, CNNM1, DDB2, SLC16A5, SEC31B, ALPL, FMO2, RUFY4, A1BG, ANXA4, CBLB, PCTP, DCLRE1A, CAMKK2, CLMB, GATB, SMYD2, RAB30, TCF24,
GLOD5, FLOT2, EIF2S3, ABCD2, UCK1, DDO, VPS26A, QPCT, TCF15, HOXC4, MKX, ACSS3, MS4A12, FAM78A, AIFM2

Gene set: GSE200352_1_v_3_pparg_mouse
f hf c liver gender female control mouse diet high fat (34 weeks) disease state steatosis vs hf ko liver gender male hepatocyte specfic ppargamma 16 weeks high fat diet (34 weeks) disease state steatosis (RummaGEO, )
Study: GSE200352
Link: https://rummageo.com/term-search?q=GSE200352
